CPC018 A375 6H-docosahexaenoic acid (22:6 n-3)-10.0
Homo sapiens, Enrichr library LINCS L1000 Chem Pert

Set type: genes differentially expressed after treatment with a drug or compound
Resource: https://clue.io/

Up-regulated or higher (25):
- CYP51A1 (cytochrome P450 family 51 subfamily A member 1)
- TMEM258 (transmembrane protein 258)
- INVS (inversin)
- NR0B2 (nuclear receptor subfamily 0 group B member 2)
- DRAM1 (DNA damage regulated autophagy modulator 1)
- PKLR (pyruvate kinase L/R)
- KIDINS220 (kinase D interacting substrate 220)
- ARIH1 (ariadne RBR E3 ubiquitin protein ligase 1)
- ERLIN1 (ER lipid raft associated 1)
- IGHM (immunoglobulin heavy constant mu)
- BMP10 (bone morphogenetic protein 10)
- KIAA0319 (KIAA0319)
- BTF3P11 (basic transcription factor 3 pseudogene 11)
- PTK2B (protein tyrosine kinase 2 beta)
- CEP97 (centrosomal protein 97)
- HSPH1 (heat shock protein family H (Hsp110) member 1)
- ALDOB (aldolase, fructose-bisphosphate B)
- CLIP1 (CAP-Gly domain containing linker protein 1)
- SYNGR3 (synaptogyrin 3)
- AMZ2 (archaelysin family metallopeptidase 2)
- AMT (aminomethyltransferase)
- CALCRL (calcitonin receptor like receptor)
- AASS (aminoadipate-semialdehyde synthase)
- DICER1 (dicer 1, ribonuclease III)
- SLC14A2 (solute carrier family 14 member 2)

Down-regulated or lower (16):
AKT1 ALDH9A1 ALDOA APIP ASAP3 BEX4 CDKN2D CLEC1B CLEC2B CLEC7A DTNA EIF5A FXYD6 HAVCR1 IKBKB KYAT3
